Organism: Homo sapiens
Source: Enrichr library Sciplex Drug Perturbation Signatures 2025
Set type: genes differentially expressed after treatment with a drug or compound
Resource: https://jaspar.elixir.no/

Up-regulated or higher (499):
ZMYM4, RBM39, MAP4K3, PRKAR2A, IQGAP2, PTTG1IP, RABEP2, TEAD1, SSBP3, IRF3, ACTR3C, CYRIB, POLK, RABGAP1L, CCSER2, MAGI1, CENPC, EIF3J, ADD2, NPLOC4, AKAP11, ARHGDIA, STRN, CNOT4, CLASP2,
CRKL, DCAF10, NAP1L4, SLC6A8, PABPC1, MICU2, MKNK1, VRK3, TIMP1, OXCT1, COA1, DMD, AGO3, CCNT2, QPRT, GMCL1, ATP9B, RAPGEF2, ATM, HSP90B1, CANX, ATG7, EGLN3, WSB1, TUBA1B,
LYPLA1, THOC2, DNPH1, TMED3, BUB1, RSRC1, PKN2, TTC17, PSMA4, F2RL3, DENND4B, DNAJC1, DIDO1, LETM1, TMED10, TMEM273, MYO19, EZR, PEX26, NIPSNAP2, KHDRBS1, WDHD1, ERBIN, EPHB6, ACTR2,
MGAT5, STAT3, AFG2A, CHPT1, ZBTB43, EHMT1, WDFY3, PRMT2, IARS1, MTDH, BABAM2, SLC5A3, CAMKMT, SFSWAP, TMC6, SPC24, FCHO1, DNAJC7, RAP1A, TMOD1, IL27RA, CHCHD3, BZW2, UBAP2, DHRS3,
BCR, RPL37A, GOSR1, FTH1, METTL2B, NR1H2, MATR3, CENPP, FHIT, MBTD1, SYT10, NBAS, PPP1R14C, HLCS, MAST4, CALU, CAMTA1, COX8A, INVS, AQR, DNAJC11, ZNF33A, CLCN7, NDUFAB1, STK38,
CLCC1, CHD4, NLRP1, KIF16B, LMF2, PRRC2B, RBPJ, SEL1L3, SACK1D, MLLT10, ATP2B4, UBE2H, SON, TBCD, RPS3A, OGA, ASCC3, ECI1, SAPCD2, NUP153, HADHA, HYOU1, SLC25A37, SLC38A1, DDX56,
HNRNPLL, NETO2, ZC3H13, ZNF346, MACROD1, RUNX1, ICE1, RPS25, MYDGF, SAMTOR, RPS5, TMED4, PLEC, RSKR, SLC2A1, TMEM209, NMT2, SF3B3, ZNF627, SORCS1, PTPN2, MAP2K5, PRAME, HMGN1, EIF4ENIF1,
CMC1, RPS12, SFT2D1, AMBRA1, DLG1, PTBP1, PROC, ATP1A4, N4BP2L2, GSE1, EMC7, RASA3, DNAJB6, SCD, POU6F2, LRRC41, NEBL, ZNF518A, CERT1, PCSK6, SLC16A1, FBXW7, MBNL1, RAB10, BMAL2,
PARD6B, XKR3, RSRC2, ZBTB35, STXBP5, CYB561, SCAF11, VCP, CHAF1A, ARPC3, SDCCAG8, PIK3C3, MRPS25, CCT4, ACSS2, RBM28, HBG1, PRKD2, DOK7, PDE4DIP, CAMKK2, RPL37, SLC7A11, ABCC4, SERPINA2,
RPS27A, SMARCB1, ARHGAP18, TRAPPC12, HDLBP, RPL32, VPS13D, PIR, FBXL4, MUSK, NRIP1, OS9, RNF213, KDM7A, PCDH9, PPP1R9B, ATAD5, SNX25, HECTD1, TRIM27, KATNIP, SCML2, UNC13D, ACVR1, NCAPG2,
UBC, SARAF, AGAP3, ERCC6L2, FDFT1, NUDT4, CTSD, CORO1B, TOP6BL, TBL2, PGAP2, TMEM164, RPTOR, DLG5, SFXN1, WNK1, PRKCA, ELF2, RPLP2, ARHGAP21, UTP20, HNRNPA1, PRKN, ANKRD28, RSRP1,
MBD4, ZMIZ1, CUL1, GDA, HAUS2, TOP2A, CDK5RAP2, KDM5B, ECPAS, RTN4, ACIN1, PRDX5, PPP1R2, FAM78A, TCERG1, RAD51B, TPX2, FAM120A, SAMD4A, DPP8, RPL38, FAM13A, DDX3X, FIRRM, RPLP0,
RPS23, RPS18, GLG1, YLPM1, ZBTB38, SART3, PTGES3, VPS54, MAN1A1, KCNH5, CDAN1, ANKS1A, WRN, CLTC, DEK, CENPE, TNRC6C, SUMF1, APOE, KIF5C, KAT6A, CD151, RTL10, NUP35, MYO18B,
EEF1A1, ORC3, EPC1, PACSIN2, RPL7, KIAA0319L, YTHDF3, PHF19, RPL10A, MEF2A, CDCP1, SLC20A1, EEF2, MRPS10, NANS, GOLGB1, DSG2, RETREG3, LMAN1, ARID3A, POGLUT3, QRICH1, KATNBL1, OAZ1, DHX9,
CD320, H1-2, LATS1, CHML, CEP350, FTL, MRTFB, SAMD1, RFX7, SLC30A9, DYRK1A, P4HA1, INSIG1, RNF24, AGO2, ASH2L, ZNF611, WDSUB1, ZMYND8, KLHDC10, CATSPERB, BRCA1, WT1, PFKFB4, SFMBT2,
AFTPH, ORAI2, RAI14, PRKCB, SUMO2, PTP4A2, DNAH14, CDK12, CDC25C, DESI2, NRF1, CAPN1, HMGCS1, APPBP2, CD58, CCNF, NUP210, SLCO2B1, TEC, PPIB, TLN1, NOD1, FAM174B, NUDT3, SORBS1,
MBTPS1, MAML2, COG4, KIF2A, DHRS7B, NMNAT1, UBA2, FAM168B, MEIOB, DCAF17, EIF3B, HNRNPU, MPP2, EXOC4, STAT5B, SFTPA2, RCSD1, ANKRD26, NDC1, ANKRD13C, RBM6, TLE5, SURF4, ENOSF1, CCAR1,
TM9SF3, DCAF7, ASPM, PDIA4, UBE3C, KLHL8, UBE3A, CALR, STK24, BRCA2, EPC2, MTHFD1L, TFRC, KIAA1958, ZNF160, WDPCP, AK2, ZDHHC17, RFWD3, ZNF444, INO80, DNM2, CNTN5, PKN1, DYNC1H1,
DCAF6, MTHFR, UBE4B, GSTO1, UNK, UBE2B, RBBP5, PTRH2, PHIP, PHACTR2, PRKCSH, VRK2, LRCH3, LDHA, LARP1B, ADAMTS14, SCARB1, DCBLD2, SEPTIN6, BSG, ELOVL6, ZNF169, NAA15, AHI1, MPC2,
ATP6V1E1, RPLP1, IPO9, PCNX4, NAA38, TARS1, RPS2, RRBP1, LUC7L, UBR5, NOMO1, SNRNP200, TNK2, PHGDH, RPL4, TMEM165, ASAP1, PSMB2, ENPP3, RBM15, PTK2, RHAG, BDP1, PLCL1

Down-regulated or lower (499):
AAK1, ABCA3, ABCC1, ABHD5, ABL1, ACER3, ACTR3, ADAMTS3, AGAP1, AGPAT3, AGPAT5, AHCTF1, AHCYL2, AHDC1, AIG1, AKAP10, ALDH1A2, AMMECR1, ANGPT1, ANK1, ANKIB1, ANKRD17, ANKRD27, ANTXR2, AP3B1,
APTX, ARB2A, ARFIP1, ARHGAP15, ARHGAP35, ARHGEF2, ARID1A, ARID2, ARID4B, ARIH1, ARL15, ASAH1, ASAP3, ATAD2B, ATAD3A, ATG5, ATP11A, ATP11B, ATXN10, ATXN2, B3GALNT2, BCL2L1, BCL6, BCOR, BICRAL,
BLM, BLTP3B, BPTF, BRAF, BRD4, BTBD1, BTF3L4, CAB39, CALN1, CAPZA2, CBL, CCDC47, CCDC88C, CCDC91, CCNI, CD44, CDC42BPA, CDK8, CEMIP2, CEP85, CEP85L, CERS6, CFAP161, CHD7, CHD9,
CHORDC1, CLASP1, CLINT1, CLIP1, CLIP2, CLSPN, CMBL, COG5, COMMD1, COMMD10, COMT, COPA, CPEB3, CPEB4, CPED1, CRADD, CRCP, CREB3L2, CRK, CRTC3, CSNK1G2, CSNK2A2, CTNNA1, CTNNBIP1, CTPS1,
CUL2, CUL3, CYFIP1, DCP1A, DCUN1D4, DDX10, DDX52, DENND4A, DENND5A, DFFA, DGCR2, DHX37, DHX57, DIAPH1, DIP2B, DIS3, DMXL2, DNAJC3, DNAJC6, DNAJC8, DTNBP1, DUT, DYNLRB1, EHBP1, EIF2B3,
EIF3I, EIF4B, EIF4G1, ELOF1, EML4, ENO1, EP300, EPAS1, EPB41, ERCC8, ERI3, ETFA, FAF1, FAM171A1, FAM222B, FANCA, FANCC, FARS2, FBXL20, FBXO17, FBXW11, FLNA, FNBP4, FNDC3A, FOXK2,
FOXM1, FOXO3, FOXP1, FTO, FUBP3, FYB1, GAB3, GABBR1, GABRG3, GATAD2B, GDI2, GDNF, GFUS, GIGYF2, GMEB1, GNAQ, GNB1, GNGT1, GOLGA4, GOLPH3, GPATCH8, GPBP1, GSK3B, GSR, GSTCD,
GYPE, GYS1, HACE1, HAUS6, HBG2, HCFC1, HDAC8, HECTD4, HERC1, HERC2, HERC4, HNRNPA2B1, HNRNPC, HP1BP3, HSP90AA1, HSP90AB1, HSPA4, HSPA8, HSPB1, HUWE1, IBTK, IGF2BP1, IGF2BP2, IGF2BP3, IGF2R,
ILF3, ILRUN, INTS6, INTS7, IPO7, ITFG1, ITSN1, JAK1, JARID2, JMJD1C, JUP, KDM2A, KDM6A, KIF20B, KLHL22, KMT2C, KMT2E, KYAT3, L2HGDH, LARP1, LDLR, LEPROTL1, LIN28B, LIN52, LMBR1,
LNPK, LOC112694756, LRBA, LRIF1, LRP12, LRPPRC, MAN1A2, MAN2A1, MAP1B, MAP2K1, MAP3K20, MAP4, MAP4K5, MAP7, MAP7D3, MAPK1, MAPK1IP1L, MAPK6, MBD5, MCM7, MDM2, MDM4, MED13L, MED15, MED27,
MKLN1, MLXIP, MRPL13, MRPS27, MTIF2, MTMR9, MYO1D, NASP, NBEAL1, NCAM2, NCOA3, NCOA7, NDFIP1, NEB, NEK1, NEK7, NFATC2IP, NFATC3, NFKB1, NIBAN1, NNT, NPHP4, NPR2, NR2C1, NR2F2,
NSD1, NSD2, NSMAF, NSRP1, NT5C3A, NUMB, NUP214, NUP93, NUP98, OFD1, OSBP, OSBPL9, OTUB1, OXR1, PAFAH1B1, PAIP2, PARD3B, PARK7, PBRM1, PCED1B, PCSK7, PDE3B, PDXDC1, PHACTR4, PHC2,
PHF14, PHF21A, PHKB, PI4KA, PICALM, PIEZO1, PIP5K1B, PKM, PLCB1, PLEKHA5, POLG2, POLR3C, POTEF, PPARD, PPIL2, PPIP5K2, PPM1F, PPM1H, PPME1, PPP2R5A, PPP4R1, PRKAR2B, PRMT3, PRPF40A, PSMA1,
PSMA5, PSMC2, PSMD5, PSME4, PSPH, PTBP2, PTH2R, PTK2B, PTPN7, PTPRJ, PUM3, RAB11A, RAB1A, RAB22A, RAB27B, RAD54L, RANBP3, RASSF3, RB1CC1, RBBP8, RBM41, RC3H1, RCC1, RCC2, RCOR3,
RERE, REV3L, RFX2, RFX3, RHD, RHOBTB3, RHOT1, RICTOR, RLF, RNF157, RPAP2, RPL19, RPL27A, RPL35, RPRD1A, RPS16, RPS29, RPS3, RPS6KA5, RSBN1L, RUVBL2, RYBP, SACM1L, SAE1, SBF2,
SCAI, SCAND3, SCFD2, SDF4, SEC13, SEC24A, SELENOF, SEPTIN11, SERF2, SETD2, SETD5, SETX, SHPRH, SIK3, SINHCAF, SIPA1L1, SIRT2, SKIC3, SLC12A2, SLC1A5, SLC25A21, SLC25A42, SLC35D4, SLC35H1, SLC3A2,
SLC44A5, SMAP2, SMARCA4, SMG7, SNRPD2, SNX14, SOS1, SPAG9, SPATA17, SPATS2, SPG11, SPIRE1, SPTBN1, SRBD1, SRPK1, SRSF11, SRSF4, SSBP2, ST6GAL1, STAU1, STK4, STRBP, STRIP2, STT3B, SUPT3H,
SUZ12, TAF1D, TAF2, TAF3, TAF4B, TANC2, TAOK1, TAOK3, TAPBP, TAX1BP1, TBC1D22B, TBC1D5, TBL1XR1, TENT2, TGOLN2, TIMM23B, TJP1, TMEM123, TMEM181, TMEM230, TNKS, TNPO1, TNRC6B, TOR1AIP2, TP53BP1,
TPCN1, TRAK1, TRAPPC9, TRPM7, TRUB2, TSC22D2, TSLIG1, TTC1, TUBB6, TUSC3, TYK2, UAP1, UBE2D2, UBE2K, UBE2L3, UBE2R2, UBR1, UBR2, UBXN4, USP25, USP34, USP45, USP47, USP48, WAC,
WDFY2, WDR26, WWC2, XPO4, XPO5, XRCC5, XXYLT1, YARS1, YES1, ZBTB11, ZBTB20, ZC3H3, ZCCHC7, ZDHHC14, ZFAND3, ZFC3H1, ZFR, ZGRF1, ZNF124, ZNF318, ZNF562, ZNF609, ZNF638, ZYG11B

Gene set: K562 PD173074 100NM 24H
